Gene list: PHYKPL
Species: Homo sapiens
Database: Enrichr library LINCS L1000 CRISPR KO Consensus Sigs
Set type: genes differentially expressed after knockdown, knockout, mutation or overexpression of the named gene
Resource: https://maayanlab.cloud/sigcom-lincs/#/Download

Up-regulated or higher (246):
ABHD17A, ABHD6, ABLIM3, ACTC1, ADAMTS3, ADGRF5, ADGRL2, ADI1, ADIRF, ADK, AKR1C1, AKR1C2, ALOX15B, ANGPTL4, AP2M1, APLP2, APMAP, APOLD1, AQP1, ARG2, ARID1A, ARNT2, ARPP19, ATP1A2, AURKAIP1,
AUTS2, BASP1, BEX1, BMP2, BRD4, BSG, CA2, CAAP1, CACNA2D2, CADM1, CALCB, CAPZB, CAV1, CAV2, CBX5, CCDC92, CD320, CD8A, CD93, CDCA4, CDH5, CDO1, CHGB, CHST2, CIT,
CLDN5, CLEC3B, COL4A3, CPE, CRIP2, CTBP1, CTSZ, CUX2, CXCL14, CYB5A, DBI, DCLK1, DEFA5, DHCR24, DHDDS, DNAJA3, DVL1, EDNRB, EHD2, ELN, ENPP2, EPHB2, EZR, FASN, FBN2,
FGFBP1, FGFR3, FHL1, FLRT3, FOXF1, FRZB, G6PD, GJA1, GNAS, GPC3, GPX3, GRK5, GSTM3, GSTT1, GTSE1, GZMB, HMGB1, HMGCS1, HNRNPR, HOPX, HSPA13, HYOU1, ICMT, ID1, ID3,
IGFBP4, IGFBP6, IL13RA2, IMPA2, INA, INHBB, IPO5, JCHAIN, KCNJ16, KCNK3, KIF11, KIF18B, KIF20A, KIF22, L1TD1, LDOC1, LIMCH1, LMNB2, LMO3, LPCAT1, LPL, LRRN3, MAN2A1, MAOA, MCTP2,
MEOX2, MET, MFAP4, MGLL, MGP, MID1, MMP2, MPZL2, MT1E, MT1M, MTCL1, MYBL1, NDNF, NEFH, NEFM, NETO2, NFIB, NFIC, NIT1, NKX2-1, NRGN, NT5DC2, NTRK2, NUCB1, OIP5,
OLFM1, OPN3, ORC1, P3H2, PAFAH1B1, PAX6, PBX3, PCBP2, PCDH17, PCDH8, PCDH9, PCP4, PCSK1, PDE4A, PDE4D, PGC, PGD, PGGHG, PGRMC2, PHACTR2, PKIA, PLA2G2A, PLK1, PLPP3, PLVAP,
PMM2, PNPLA6, POLR2L, PON3, PPL, PPP1R13B, PPP1R1A, PPP2R5E, PRDX2, PRKDC, PRPF4, PTCH1, PTGS2, RASIP1, RASL12, RCAN2, REEP1, RGS5, RIDA, RNF128, RPS4Y1, RTN1, RTN4, RXRA, SC5D,
SCD, SCGB1A1, SEC14L1, SEC62, SERPINI1, SETBP1, SFTPA2, SFTPB, SFTPC, SFTPD, SGSM2, SH3BGRL3, SHMT1, SIRT3, SLC38A1, SLCO4A1, SNAP25, SNRPA, SOX11, SPARCL1, STK10, STOM, SV2C, TARP, TBC1D31,
TBX2, TCF7L1, TECR, TFPI, TGFB1, TGFBI, THBS4, TIE1, TKT, TLE2, TMEM259, TNC, TPBG, TPSAB1, TPSB2, TRMT5, TSPAN13, TUBG1, VWF, ZBTB20, ZNF423

Down-regulated or lower (245):
ACTA2, ALCAM, ALDH3B1, ALOX5AP, AMIGO2, ANO1, ANTXR1, APOC1, APOL1, ARG1, ARHGEF2, ASPN, ATF3, ATXN1, B3GNT2, BAMBI, BCL2A1, BHLHE41, BICD1, BIK, BIRC3, C1S, C3, CAPN3, CASP4,
CCL20, CD83, CDKN1A, CEBPA, CFB, CHL1, CLDN10, COG7, COL10A1, COL11A1, COL5A2, COQ8A, CPVL, CSTA, CTSK, CTSS, CXCL1, CXCL8, CYBB, CYP3A5, DCN, DDIT3, DDIT4, DDX42, DEFB1,
DIPK1A, DLK1, DNAJC12, DSG2, DSP, DUSP10, ECM2, EFNA1, EGR3, EHF, EIF5, EMX2, ENC1, ESR1, ESRP1, EVI2A, EYA2, F2RL1, FAP, FXYD3, FYCO1, GABRP, GAS1, GASK1B, GATA6,
GCH1, GDF15, GMDS, GPNMB, GPR137B, GRAMD2B, GREB1, GREM1, GYPC, HAL, HDAC9, HEPH, HERC5, HERC6, HLA-DRB1, HMOX1, HNMT, HSPA1A, HSPB1, HTR2B, IER5, IFI16, IFI27, IFI44, IFI44L,
IFI6, IFIH1, IFIT1, IFIT3, IFRD1, IKBKE, IL6R, IRF7, ISG15, ISG20, ISLR, JAG1, KCTD12, KLF4, KLK10, KLK11, KLK8, KRT23, LCN2, LGALS9, LIMK2, LMCD1, LRRC15, LY75, LY86,
LY96, MAFB, MAFF, MAGEA3, MAGEA6, MARCKS, MFAP5, MITF, MLF1, MME, MMP11, MORC4, MPO, MS4A6A, MUC16, MUC5B, MX1, MX2, MYB, MYRF, NAT1, NFKBIE, NT5E, NUPR1, NVL,
OAS2, OAT, OPTN, OSR2, P4HA1, P4HA2, PALLD, PDGFRA, PDGFRL, PDZK1IP1, PEG3, PHACTR1, PI3, PLAT, PLAU, PLEKHB1, PLEKHS1, PLXNC1, PMAIP1, PODXL, PPP1R15A, PRAME, PROM1, PRSS21, PTX3,
RAB11FIP1, RAMP1, RGS10, RGS4, RIPK2, RIPOR2, RNF144A, RPS27L, RRAGD, RSAD2, RTP4, RUNX1, S100A7, S100A8, S100A9, SAMD9, SAMHD1, SAT1, SCGB1D2, SCGB2A1, SERPINA3, SERPINA5, SERPINF1, SFRP4, SGK1,
SLC38A2, SLC44A4, SLC7A7, SNAI2, SORL1, SORT1, SP100, SP110, SP140L, SRPX, SSPN, STAR, STX3, TBC1D8, TCN1, TDRD7, TFAP2C, TFF3, THBS1, THBS2, TLR5, TMOD1, TMPRSS4, TNFAIP3, TNFRSF10B,
TNFSF10, TNFSF4, TOX3, TPPP3, TRIM22, TRIM38, TSPAN1, TUBB2A, TUFT1, UBE2L6, UTP14A, VCAN, VNN1, WASHC4, WFDC2, WNT2, WT1, XAF1, YTHDF1, ZC3H12A
